HY-50713
Homo sapiens, Enrichr library Proteomics Drug Atlas 2023

Set type: proteins whose abundance changes after treatment with a compound
Resource: https://www.nature.com/articles/s41587-022-01539-0

Up-regulated or higher (146):
- MTR (5-methyltetrahydrofolate-homocysteine methyltransferase)
- NUDT18 (nudix hydrolase 18)
- WNT10B (Wnt family member 10B)
- GAS6 (growth arrest specific 6)
- UPP1 (uridine phosphorylase 1)
- DUSP4 (dual specificity phosphatase 4)
- AZGP1 (alpha-2-glycoprotein 1, zinc-binding)
- PPP1R14C (protein phosphatase 1 regulatory inhibitor subunit 14C)
- GLRX5 (glutaredoxin 5)
- MKNK1 (MAPK interacting serine/threonine kinase 1)
- FLNA (filamin A)
- TICAM2 (TIR domain containing adaptor molecule 2)
- POC1A (POC1 centriolar protein A)
- ABCA7 (ATP binding cassette subfamily A member 7)
- RNF41 (ring finger protein 41)
- RAB17 (RAB17, member RAS oncogene family)
- RGPD2 (RANBP2 like and GRIP domain containing 2)
- MT1E (metallothionein 1E)
- EXTL2 (exostosin like glycosyltransferase 2)
- NEDD4 (NEDD4 E3 ubiquitin protein ligase)
- CCNE1 (cyclin E1)
- RAB38 (RAB38, member RAS oncogene family)
- GTF2IRD1 (GTF2I repeat domain containing 1)
- TMEM87A (transmembrane protein 87A)
- TRIM16 (tripartite motif containing 16)
- IFITM3 (interferon induced transmembrane protein 3)
- NEU3 (neuraminidase 3)
- ZNF239 (zinc finger protein 239)
- HSPG2 (heparan sulfate proteoglycan 2)
- FAM171A2 (family with sequence similarity 171 member A2)
- KLHL42 (kelch like family member 42)
- OTULINL (OTU deubiquitinase with linear linkage specificity like)
- ADAM22 (ADAM metallopeptidase domain 22)
- TTC39A (tetratricopeptide repeat domain 39A)
- AKAP6 (A-kinase anchoring protein 6)
- EPS8L1 (EPS8 signaling adaptor L1)
- SLC67A1 (solute carrier family 67 member 1)
- PIP (prolactin induced protein)
- ADAM19 (ADAM metallopeptidase domain 19)
- COL7A1 (collagen type VII alpha 1 chain)
- ZNF319 (zinc finger protein 319)
- BLOC1S3 (biogenesis of lysosomal organelles complex 1 subunit 3)
- CASZ1 (castor zinc finger 1)
- DPY19L2 (dpy-19 like 2)
- VIM (vimentin)
- FOXRED2 (FAD dependent oxidoreductase domain containing 2)
- RAB25 (RAB25, member RAS oncogene family)
- CNTROB (centrobin, centriole duplication and spindle assembly protein)
- MON1A (MON1 vesicular trafficking associated A)
- GTF2A2 (general transcription factor IIA subunit 2)
- PLAU (plasminogen activator, urokinase)
- MYH6 (myosin heavy chain 6)
- PLA2G15 (phospholipase A2 group XV)
- C1GALT1C1 (C1GALT1 specific chaperone 1)
- OAF (out at first homolog)
- BSDC1 (BSD domain containing 1)
- POLR3H (RNA polymerase III subunit H)
- TNFRSF10B (TNF receptor superfamily member 10b)
- TMEM64 (transmembrane protein 64)
- ERICH5 (glutamate rich 5)
- SAMD8 (sterile alpha motif domain containing 8)
- ANKRD13B (ankyrin repeat domain 13B)
- NUCB2 (nucleobindin 2)
- B4GAT1 (beta-1,4-glucuronyltransferase 1)
- CLDND1 (claudin domain containing 1)
- PIGQ (phosphatidylinositol glycan anchor biosynthesis class Q)
- SLC38A1 (solute carrier family 38 member 1)
- DEPDC5 (DEP domain containing 5, GATOR1 subcomplex subunit)
- AREG (amphiregulin)
- DKK1 (dickkopf Wnt signaling pathway inhibitor 1)
- HEATR5A (HEAT repeat containing 5A)
- SYNE1 (spectrin repeat containing nuclear envelope protein 1)
- TNFRSF21 (TNF receptor superfamily member 21)
- KCTD13 (potassium channel tetramerization domain containing 13)
- PRKAA2 (protein kinase AMP-activated catalytic subunit alpha 2)
- ZNF616 (zinc finger protein 616)
- ECM1 (extracellular matrix protein 1)
- CR2 (complement C3d receptor 2)
- USP43 (ubiquitin specific peptidase 43)
- GHITM (growth hormone inducible transmembrane protein)
- SUPT3H (SPT3 homolog, SAGA and STAGA complex component)
- IGFN1 (immunoglobulin like and fibronectin type III domain containing 1)
- N4BP2 (NEDD4 binding protein 2)
- RNF216 (ring finger protein 216)
- BCAR3 (BCAR3 adaptor protein, NSP family member)
- CCDC73 (coiled-coil domain containing 73)
- CEP128 (centrosomal protein 128)
- PDE7A (phosphodiesterase 7A)
- AREL1 (apoptosis resistant E3 ubiquitin protein ligase 1)
- MPND (MPN domain containing)
- NT5E (5'-nucleotidase ecto)
- GPAT3 (glycerol-3-phosphate acyltransferase 3)
- HRH1 (histamine receptor H1)
- FGFRL1 (fibroblast growth factor receptor like 1)
- RAB28 (RAB28, member RAS oncogene family)
- RTL8C (retrotransposon Gag like 8C)
- SBSN (suprabasin)
- MFSD6 (major facilitator superfamily domain containing 6)
- MYT1 (myelin transcription factor 1)
- TMUB2 (transmembrane and ubiquitin like domain containing 2)
- SLC75A1 (solute carrier family 75 member 1)
- ARL13B (ARF like GTPase 13B)
- PAQR7 (progestin and adipoQ receptor family member 7)
- NCKAP1L (NCK associated protein 1 like)
- MYPOP (Myb related transcription factor, partner of profilin)
- SIRT2 (sirtuin 2)
- UNC80 (unc-80 subunit of NALCN channel complex)
- MT1X (metallothionein 1X)
- KDM4D (lysine demethylase 4D)
- PAFAH2 (platelet activating factor acetylhydrolase 2)
- PRKRIP1 (PRKR interacting protein 1)
- IQCJ-SCHIP1 (IQCJ-SCHIP1 readthrough)
- DNASE2 (deoxyribonuclease 2, lysosomal)
- PLEKHA3 (pleckstrin homology domain containing A3)
- TTLL4 (tubulin tyrosine ligase like 4)
- MT2A (metallothionein 2A)
- DNAJC6 (DnaJ heat shock protein family (Hsp40) member C6)
- ZNF516 (zinc finger protein 516)
- TIMP1 (TIMP metallopeptidase inhibitor 1)
- PKHD1 (PKHD1 ciliary IPT domain containing fibrocystin/polyductin)
- EMP3 (epithelial membrane protein 3 (MAM blood group))
- CST6 (cystatin E/M)
- TEX15 (testis expressed 15, meiosis and synapsis associated)
- CD55 (CD55 molecule (Cromer blood group))
- DGKH (diacylglycerol kinase eta)
- NCBP1 (nuclear cap binding protein subunit 1)
- RAET1G (retinoic acid early transcript 1G)
- NIBAN1 (niban apoptosis regulator 1)
- KANK3 (KN motif and ankyrin repeat domains 3)
- JUN (Jun proto-oncogene, AP-1 transcription factor subunit)
- SYNE4 (spectrin repeat containing nuclear envelope family member 4)
- PLAUR (plasminogen activator, urokinase receptor)
- MIEN1 (migration and invasion enhancer 1)
- ATE1 (arginyltransferase 1)
- S100A2 (S100 calcium binding protein A2)
- NTSR1 (neurotensin receptor 1)
- MEPCE (methylphosphate capping enzyme)
- HS3ST1 (heparan sulfate-glucosamine 3-sulfotransferase 1)
- ZFP37 (ZFP37 zinc finger protein)
- PTPRE (protein tyrosine phosphatase receptor type E)
- RABEP1 (rabaptin, RAB GTPase binding effector protein 1)
- GLT8D1 (glycosyltransferase 8 domain containing 1)
- GALNT3 (polypeptide N-acetylgalactosaminyltransferase 3)
- SASH1 (SAM and SH3 domain containing 1)
- DGKD (diacylglycerol kinase delta)
- KAT8 (lysine acetyltransferase 8)

Down-regulated or lower (145):
UQCR10, CYP4F22, ATG2B, SEC14L1, OSMR, KRAS, TINAGL1, AMPD1, PMS1, ESAM, FGFR4, FABP5, WDR53, IFT140, CFAP36, SQLE, TMEM222, CCAR2, ZIC5, F2RL1, MYC, RPGRIP1L, HMGCR, DONSON, NUCKS1,
ZNF385A, SCD, SERF2, MYZAP, DNAL4, HOXB4, ICAM5, JPT1, INPP4B, SLC45A1, IFIT1, TMEM177, CTNND2, TAB3, ZNF580, MTF1, ETV6, POLR3K, SH3D19, MDC1, XDH, BBS7, CKS2, OXNAD1, ERC2,
NPM1, SLC35B1, MED22, RSL24D1, EHF, EIF2B4, PRDM15, CSNK1G3, DNAJB5, JMJD4, FDFT1, TMBIM6, ZNF236, WASF3, EIF2S2, ZNF624, ACSL5, TIMCC, MGAT4B, SP2, ZNF729, RIC1, SMAD3, KBTBD8, PLEKHB1,
NKAPD1, RPL8, DNAH14, COA6, PIAS3, LOC400499, HMGN4, CYP24A1, MSMO1, LTBP3, IRX4, TRIM7, CHST7, MCOLN1, VSIR, ALKBH5, RPS27A, HNRNPL, MAZ, HMGN3, ACP1, COX20, CRBN, TMA16, XRCC2,
ZNF827, ALG13, TP73, DLG1, ELF3, VCAN, RPL35, CSNK1G2, RPL36A, SUB1, SLC1A3, NOL6, ST7, PRRG1, METTL17, DHRS3, ANTXR1, ISCA2, MTFP1, ACIN1, GATA6, IDI1, MIPOL1, COMMD3, RPS6KC1,
SP4, DPYSL2, ZNF197, SEPTIN7, CRIPT, AIF1L, TIMM23, NFIB, NDFIP2, TIGD5, LTO1, UCK1, SMN1, RIOK3, CARD19, METTL25, HNRNPU, KGD4, SLC6A6, PPP1R3D
